# CPC004 VCAP 24H-piplartine-10.0

Organism: Homo sapiens
Source: Enrichr library LINCS L1000 Chem Pert
Set type: genes differentially expressed after treatment with a drug or compound
Resource: https://clue.io/

Up-regulated or higher (197):
UBE3B, ARL4C, TANC2, C11orf71, B9D2, HNRNPA3, CYLD, POLR3F, CHAF1B, ALDH3A2, CAPRIN1, GPAA1, SPPL2B, PLSCR2, BAP1, LRTM1, SRC, APOOL, CA4, JUN, ANKRD36BP2, APPBP2, APEH, CNTN1, AKAP8L,
TALDO1, DDX28, IFT81, ARHGAP35, AMDHD2, SPACA9, REG1CP, EN1, UTP14A, TCP10L3, ZNF10, ELF5, KANSL2, SMYD3, RIMS2, GPR31, SSTR3, POLD4, CEP72, ACSBG1, DICER1, RNASEH2A, RASL10A, CRY2, PPIL2,
SERPINB13, PLXDC1, PLTP, RASL12, PHGDH, JPT2, VWA7, CENPC, CCR9, TMEM97, MYOZ2, HDAC6, CALD1, BCLAF1, RETREG2, CDKN1C, ASMTL, PTPN22, NOP16, FAM168B, CEP104, SPINK2, PODXL, SLC3A2, CNGB3,
PLXNB1, CHD5, EED, THRA, RFX1, CALM3, SLC30A10, COL11A2, SRPK3, CLEC16A, RFPL2, VAMP2, CETN1, C5, CHMP6, FNBP1, ADD3, APOE, PDE4A, ZNF586, KLHL21, SOD2, NPTN, SLC22A1, SPN,
HEMK1, AKAP9, BTN2A2, ITCH, NABP1, PRX, RENBP, PLS3, AASS, INVS, ABCD3, ADH5, ASIC2, ATP8B2, SLC38A7, TAF4, NFIB, ARHGAP33, P2RY2, BSPRY, NPEPL1, NPTX1, PTPRF, NREP, COPZ1,
RASA1, PLXNA1, ICAM2, RPL18, RRN3, CCKBR, CCL25, ELAC2, NQO2, LAP3, LSM14A, ZNF329, RBM15B, SIKE1, PLP1, ITM2B, HNF4G, NOX4, OR10H2, RITA1, EDA2R, ATP9B, RGS5, ETV2, PRCP,
FOXC2, SNAPC3, MELK, KLHL20, KERA, PTK2B, ABHD2, EML3, ERG, CCND2, DLG2, RPA1, DTL, PKP3, IL17RC, PAGR1, APBB2, PPP1R14B, HSPH1, CHD8, LOX, DCLK1, IMPG1, C1QA, UBQLN2,
ADCYAP1, DPM2, RREB1, HUS1, CD44, CCDC59, NUDT21, EDEM3, IL22RA1, ADCY2, FYN, SRGN, CFH, MPIG6B, PTPN21, YIPF1, ARL6IP1, HSP90B1, AQP1, SLC29A1, SQLE, RFC5

Down-regulated or lower (83):
ST7 SLC25A14 CCDC33 SPTAN1 NGRN HAND2 AIF1 BAZ2A HPN CTSE FKBP4 H3C8 GATA3 ASAH1 JADE2 FERMT2 CTSD APOC4 KARS1 ELK4 PUM2 EIF3G ASAP3 ADAM28 ARAP2
ABCA8 PTPN6 GAP43 NOP14-AS1 TBP CRYZ CIB2 AURKA DCP1A CLINT1 AUH CASP2 WASHC5 HOXA11 CCL5 DSP FASTKD2 EFCAB14 HOXD10 NUP210 FAR2 CLEC4M GPR135 AKT1 PLEKHH3
ZNF451 AKR1C1 PAK6 MIR9-1HG BIN1 FCGBP DENR CD84 SMNDC1 GNPAT BCAT1 GPAA1 GPRC5B CHD3 ATP2C1 EVA1B GPER1 AHNAK CCDC40 COPB2 CYFIP2 ADD3 HPRT1 GRB10 MYDGF
FAP PROS1 FBN2 AGK DIAPH1 ETS2 CTNND1 AAK1
